Gene list: BAG4
Species: Homo sapiens
Database: Harmonizome dataset CM4AI KOLF21J CRISPRi Gene Perturbation Atlas
Description: BCL2-associated athanogene 4. The protein encoded by this gene is a member of the BAG1-related protein family. BAG1 is an anti-apoptotic protein that functions through interactions with a variety of cell apoptosis and growth related proteins including BCL-2, Raf-protein kinase, steroid hormone receptors, growth factor receptors and members of the heat shock protein 70 kDa family. This protein contains a BAG domain near the C-terminus, which could bind and inhibit the chaperone activity of Hsc70/Hsp70. This protein was found to be associated with the death domain of tumor necrosis factor receptor type 1 (TNF-R1) and death receptor-3 (DR3), and thereby negatively regulates downstream cell death signaling. The regulatory role of this protein in cell death was demonstrated in epithelial cells which undergo apoptosis while integrin mediated matrix contacts are lost. Alternatively spliced transcript variants encoding distinct isoforms have been identified. [provided by RefSeq, Mar 2011] (NCBI Entrez Gene Database, 9530)
Set type: gene perturbation
Association: gene-gene perturbation associations by differential expression of gene A following perturbation of gene B
Measurement: gene expression by RNA-seq

Increased expression (235):
IL2RB, GRXCR1, KCNK13, OASL, IFIT2, TLE6, EMX2, IZUMO1, LIX1, ZNF688, SLFN11, FAM167A, CTRL, TNS4, SDSL, TMPRSS13, HTR4, GSTT2, STMND1, DMTN, ANKRD62, BOLL, UTS2R, C2orf72, PDCD1LG2,
NYX, SLC22A24, ARL13A, DUSP29, WDR97, STPG3, BIRC7, RFPL3, TNIP3, UBE2L5, TAL2, ASPA, TLX3, MARCHF9, UCP1, H2AC1, FOXA2, EPPIN, CENPVL1, ADAMTSL5, GIMAP4, HMX1, GALR2, MYO16, IL2RA,
B3GNT6, CRYGA, SPINK14, DPPA3, RLN3, CRX, IL31RA, KCNE1, STRIT1, LRRC10B, FAM240A, SFTPB, ZNF662, CELA3B, PNLIPRP1, CLDN2, VSX2, KRT80, FOXN4, DNASE2B, PRR4, GSC, MS4A13, NR0B1, SASH3,
GINS3, FGFBP1, COX8C, DOK2, ATP4B, TUBA3D, RHOXF2, CD160, CRB1, IGFL3, DEPP1, SCGN, GUCY1A1, SLC6A4, SIX6, TPBGL, SLCO1B3, DEFB108B, PSPN, ACTL10, FOXD2, GBP3, KLHL33, CIMIP7, APOF,
CALHM3, MC5R, SLC6A13, CDH19, ODF1, C22orf42, PHOX2A, COL6A5, SAMD7, PTPN20, FGF10, LRRC74A, GOLGA6D, BPIFB1, AKR1B15, APOD, HAMP, ALAS2, RETNLB, SUPT20HL1, CXCR5, HS3ST6, OR3A1, CXCR6, SMYD1,
ZMYND10, CETP, PRR35, LY96, POPDC2, LPA, SYT1, WFDC11, GOLGA8T, LRRC24, BTBD16, IL23R, DDX53, HES2, MYL4, SPACA1, SFTA2, CNGB1, OR6V1, MSLN, CRYBA1, TPPP3, IL1B, TGM7, DLX3,
ALDH3A1, C1orf105, PRPH2, LAMB4, CHRNB3, DCPS, SHISA7, RSPH4A, GPR156, GAN, STX19, SACK1A, ZNF99, DBF4B, MRPL48, STMP1, GNPDA1, MRPL33, FA2H, BBC3, TBC1D5, PRIM2, LTBP3, PSMG4, EFCAB5,
CLEC19A, P2RY2, LNX1, HPS4, NALCN, PACS1, FITM2, VAT1L, AUNIP, FAM43A, SLC25A53, PITPNB, MAP3K12, SMURF2, FAM81A, PRRX2, TLE4, DNAJC9, HOMEZ, THAP8, NPEPPS, ARL4A, ATP1B1, SEPTIN5, SLC16A1,
ABCC5, NDRG4, USP18, TEP1, FCHO2, PON2, TBC1D20, ZMYM2, AAK1, MTFMT, TNS3, AQP3, EPB41L4B, SHLD3, SMAD9, GABRA1, TICAM1, GABRG1, EFCAB11, IFIT3, TBC1D24, PCK2, DNA2, GPI, CACNA2D3,
ZNF605, BRINP1, ZNF790, TSPAN13, POLD3, DEGS1, LIPT2, SEMA3D, MSANTD4, ENY2

Decreased expression (121):
CDHR4 LPO CHD5 NXPH4 SERF1B IL17C IRF2BP1 FSTL4 ZMYND19 TLR7 LAG3 ZNF365 CERS3 CSAG3 CD68 DNAI2 FAM3D SLC25A45 ASCL5 CFAP74 DNAH2 RASL10A SERPINE1 NUDT18 AZGP1
ITGA10 NXPH3 RAG2 ZFP92 CTSF LY6L CBY2 C2CD4A IRGM CFAP61 KLHL41 IRF2-DT PDIA3 KIF24 GPATCH2L JUNB DENND2B RSBN1 ISG20L2 CRYAB PPHLN1 CHP1 KLC2 KLHL4 MROH7
NTM MED12 TRAF5 CLIC1 L3MBTL2 MC1R GBA1 MYL3 RAB3C PPEF1 CYP11A1 TMEM158 ANGPT4 PTGES2 H2BC8 FBLN7 FER1L6 PLSCR2 PKP4 KRT18 PINX1 DENND2A PGK1 REDIC1 ABCA7
CNTD1 SECISBP2 GRM4 CHST2 MAP6D1 FRA10AC1 ZIC5 JPH2 HK1 MRPL30 LINC02762 RBMS1 ARCN1 SETD3 ZC3H12B PHB1 MIS18BP1 MAP3K20 THUMPD2 NPRL2 FLRT3 ANAPC16 IFT38 PTPRF FDX1
MCOLN2 SMU1 TP53I3 ITGA7 SYDE2 LOXL3 ACE LTB4R COPS6 PPWD1 MAP9 LSM14B RPS6KL1 ZNF248 ZSCAN32 SP140 LMNTD2 SPR OR4D1 SEC24C IFITM1
